Amoxapine-313 mg/kg in CMC-Rat-Liver-1d
Rattus norvegicus, Enrichr library DrugMatrix

Set type: genes differentially expressed in rat or human cells and tissues after a compound
Resource: https://ntp.niehs.nih.gov/drugmatrix/

Up-regulated or higher (303):
Trappc6a, Rps3a, Carhsp1, Dcxr, Rps10, Mrpl16, Hsd17b10, Ak3, Pgcka1, Psmb4, Fbp1, Tmem204, Cmbl, Haao, Retsat, Gadd45a, Fh, Ppp1ca, Ier2, Sdc2, Acss2, Nupr1, Irak1, Jun, Mrps35,
Dnajc3, Ca5a, Mcrip2, Exosc4, Mat1a, Hmgcr, Naxd, Ntmt1, Timm10, Rab17, Hp, Rpl12, Amfr, Fos, Agpat2, Fmo5, Cox7b, UGT1A6, Fuom, Spp2, Kank1, Cyp8b1, Asgr1, Rps5, Luc7l2,
Ddc, Park7, Dnpep, Rpsa, Selenow, Adi1, Pdia4, Tst, Bag3, Rreb1, Sult2a1, Gstt3, Psmd4, Mrpl28, Isyna1, Comtd1, Gadd45gip1, Amigo3, S100a16, Pgm2, Inmt, Atf3, Tacr1, Reep6, Bola1,
Stat2, Acaa1b, Sars1, Eef2, Mxd4, Abcb6, Nr1h3, Psmd9, Nlgn2, Sult1a1, Cd14, Chpt1, Fahd2a, Glyatl2, Ifi35, Rpl35a, Nop53, Nrbp2, Manf, Psma1, Idi1, Ubl3, Echdc2, Tpt1, Urod,
Ephx1, Rpl39, Pck1, Hspb8, Lamtor2, Ndufb8, Dohh, Acta2, Sar1b, Swi5, Fth1, Ndufa5, Ndufs7, Fzd5, Aamdc, Aox1, Tnfsf12, Cope, Sertad1, Timm10b, Hikeshi, Ppp4r3a, Mpst, Lamp2, Creld2,
Crat, Pitpnb, Mrps33, Zfp36l1, Glrx3, Timm13, Cops2, Polr2i, Psmd5, Dph3, Tyrobp, Pacc1, RGD1564906, Pecr, Kmt2b, LOC679725, Id2, Ahcy, Ca3, Atp5mc1, Pbld1, Cdo1, Tat, Rdh16, Gnmt,
Psme1, Oas1k, Etfb, Rida, Syvn1, Tfrc, Sdf4, Ugdh, Isca1, Ctsf, Tmt1a, Gchfr, Sec11c, RGD1565157, Eef1b2, Cyp1a2, Gstm1, Gsta3, Psmc2, Adh1c, Cox14, Ethe1, Rcl1, Rps6, Grhpr, Rpl10,
Pdcd2, Ppcdc, Acaa2, Pold4, Hprt1, Rbis, Mtmr4, Atp5f1d, Gsta2, Icam1, Atp5mf, Ndufs2, Os9, Stbd1, Acox2, Msrb1, Sod1, Cyp3a23-3a1, Akr7a3, Acox1, Mvd, Herpud1, Tcea3, Akr1d1, Msmo1,
Slc38a2, Ppp1r3c, Acsm2, Cth, Orm1, Tmem14c, Mfsd2a, Uqcrh, Decr1, Stard10, Ap2m1, Sephs2, Cbs, Ppcs, Use1, Tns1, Timm8a1, Tmem256, Sod2, Rpl32, Cyp2c6, Cisd3, Apoc1, Psmb7, Prodh2,
Selenbp1, Fcgrt, Psenen, Prdx1, Mvk, Pgrmc1, Cxxc5, Pmvk, Exosc5, Abat, G0s2, Rpl6, Slc25a25, Lamp1, Nqo1, Mtss1, Sccpdh, Rab29, Isoc2b, Ftcd, Psma6, Ephx2, Tmem150a, Cpeb4, Apoa2,
Pop5, Nme2, Jtb, Popdc2, Thap3, Pabir1, Eif4a1, Tpsb2, Btg2, Creg1, Uqcc2, Sdf2l1, Rab5if, Atp1b1, Nipsnap1, Pon1, Ndufb7, Hspa8, Tm4sf4, Mterf4, Slc27a2, Pet100, Gldc, Upb1, Tmem97,
Chchd3, Fuca1, Pccb, As3mt, Rps17, Cox19, Pdia3, Gck, Psmc4, Slc3a2, Acads, Map2k5, Tmem205, Chac1, Wfdc2, Isca2, Apoe, Hspa5, Arg1, Ugt2b15, Cyp2e1, Macrod1, Tsku, Pnpla2, Ssc4d,
Sat2, Plin3

Down-regulated or lower (297):
Aldh3a2, Eci3, Aadat, Acadvl, Agxt2, Otc, Klkb1, Vtn, Aif1, Cfi, Cr1l, Hnrnpm, Mrps16, Smim14, Urah, Alcam, Acly, Slc22a18, Rbp1, Sec11a, Serpina3c, Ccdc80, Fasn, Spcs3, Tmed7,
Lrpap1, Ccz1, Vkorc1, LOC120102456, Serpina3m, Ccl6, LOC100125365, Itm2c, Sdhb, Gckr, Cpt1a, Fetub, Ppdpf, Zfand6, Tubb4b, Avpr1a, Mat2b, Napa, Acadm, Bpnt1, Rnase4, Slc40a1, Mrpl15, Mrpl45, Gjb1,
Cyp2c22, Trappc13, Azgp1, Cyp2a2, Serpina10, Fabp7, Ube2l6, Mbl1, Lias, Dpys, Aadac, Sult1e1, Crem, SULT1C1, Slc25a30, Plbd1, Crym, Stmn1, Abhd2, Txn1, Stac3, Sparc, Egfr, Adss2, Serpini2,
Acsl4, Itih4, Depp1, Cd74, Copb2, Rpl10a, Psma5, Cyp3a18, Tmpo, Smpd1, Tbca, Pon2, Anpep, C1qa, Alb, Abcb11, Cyp51, Anp32e, Cox18, Slc39a8, Cavin3, Atp5mc3, Enpp2, RGD1565889, Immt,
Papss2, Eif2s1, St3gal6, RT1-Da, Ldhal1, Ibsp, Perp, CES5, C1qc, Copz1, Phb2, Rps19, Cpb2, Cyp2f4, C13h1orf115, Glul, HSD3B, Maob, Slco2b1, Cul3, Hmga2, Tmed10, Snx5, Pc, Plpp3,
Tram1, Nr1h4, Nsdhl, G6pc1, Slc22a7, Serpind1, Srd5a1, Snw1, Serping1, Alad, Yipf5, Pah, Eif5, Prdx4, Mrfap1, Slc38a3, Glod5, Adipor2, Itpa, Ttc13, Lgals3bp, Dexi, Scp2, Cnot8, Trap1,
LOC685548, Pigr, Sptbn1, C2, Adhfe1, Gucy1b2, Nit1, Fgb, Ppa1, Pfkfb1, Psmb3, HIST1H4B, Cyp2j3, Tln2, Cdc42, Dynll1, Pklr, Dnase1l3, Ttn, Lcat, Churc1, Rdh11, Tob2, Tnfrsf9, Fgf9,
Gbe1, Lrp1, Fcf1, Tars1, Dusp11, P4hb, Psmb9, Abcc6, Btf3, Hmgn1, Enpep, Lmbrd1, Pemt, Eif2s2, Adtrp, C18h18orf32, Hao2, Pfdn1, Bsg, Cmpk1, Selenop, Pgk1, Tmem50a, Comt, Ctsl,
Hnrnpk, Col4a1, Slc38a4, Rarres2, Ipo7, Lipc, C9, Hrg, Apoa5, Furin, Abi1, Fabp1, Emc3, Cyb5a, Gc, Bkgd, Hacl1, Tspan12, Mgmt, C4bpa, Clpx, Puf60, C4bpb, A2m, Pfdn5,
Oaf, Cdc50a, Suclg1, Marchf6, Itih3, Pdia5, Sert1, Mgst1, Atp5f1a, Stt3b, C3, Fcna, Cd302, Bri3, LOC100910973, Pnp, Gda, Cyp7a1, Akr1c14, Rnls, Cyp2c11, Apcs, Mgat4b, Pttg1ip, Fads1,
Tsc22d1, Psmb10, Klf9, Gne, Mrps5, Gnb1, Asic3, Nit2, Rps15, Abhd8, Hsd17b2, Ldha, Csrp1, Pgap6, Cp, Slc10a1, Uso1, Fads2, Aifm1, Sec22b, Osgin1, Dio1, Hspe1, Nedd8, Atp5mc2,
Cxcl12, Abca8a, Gars1, Shmt2, Inhbe, Rpl23, Auh, Nrep, Sumo3, Eif4g2, Hadh, Htra1, Baat, LOC120101643, Apoa1, Dgat2, Serpina3n, Mtch2, Tcp1, Anxa1, Cyp4f6, Bckdhb
